PIFO
Homo sapiens, CM4AI KOLF21J CRISPRi Gene Perturbation Atlas, Harmonizome

Up-regulated genes (292):
SIRT6, ACER1, DMRTC1B, AMH, IL17D, CAPN14, CDC42BPA, SPRR2F, TMEM184A, F10, PEX11G, CHDH, RNASE1, TAS2R31, TMEM278, STAT6, FOXN4, TMIE, KRT86, LMNTD1, PROZ, ALX3, RABGAP1, MEI1, WDR89,
TLE2, YPEL1, PLA2G2A, AOC1, SPATA12, GPR183, ANOS1, LRRC75A, KCNA3, PRDM5, ARHGEF15, TFPI, VWF, PPP1R3G, HIC1, PCDHGA12, LRAT, ZBTB16, MAGED1, SIRPG, PSD4, FHIT, TRPC7, H4C11, LRRC43,
CASQ1, ENDOU, GBA3, GDA, ALOX15, WFDC8, NOTO, ABRA, PATZ1, PSTPIP1, CLEC5A, PCDHGA9, SEC14L3, UBN2, TMEM229A, WAC, GABRA2, KLHL34, RASGRP3, PLEKHD1, PTGDS, SMDT1, ALPK2, IQCN, ANKDD1B,
MROH6, LENG9, CATSPER4, RAB36, GTF2A1L, MEP1B, EXD1, NHLH1, DVL3, AKR7L, KLK6, PTGDR2, CREB3, DHX35, ZNF99, FAM161A, SNAP25, FAM240A, PKP3, TSEN2, OCRL, GPR83, PRAM1, SLC30A10, RHD,
SCNN1B, LRRC38, PNKP, RERGL, NEK9, PDZD7, PCDHA11, APOL6, PSMA8, BOLL, UTS2B, PAIP2, SPINK1, PAGE2B, ZNF575, RANBP3L, KY, NANOS3, GNAI3, CABP4, GJB1, DDX4, THBD, IRAG2, GPR35,
CYP2C18, THSD8, ENO3, CHRNB2, SLC30A3, TCTN2, CCL19, C1QTNF1, GOLGA8M, RNF113B, PTGER4, DES, UPK3B, RAD21L1, MPZ, PTPRU, TBXA2R, TMEM88, EPO, HMX1, CFAP61, PDZRN4, PCDHGC3, PARP3, ARSA,
SLC41A3, SLC38A3, SLC5A8, PPP3CC, ACSBG2, SPESP1, SCFD2, SCT, SCNN1D, GLIS1, AHRR, CA4, DLG2, STON2, HSPA1L, ESAM, ZNF843, CXCR4, VGF, VSX2, XCL2, ZFP92, NR1I3, ZIC5, HERC1,
SLC30A4, LZTS3, PDE1B, MYH13, RHOV, ATXN7L2, PDRG1, KLK1, PKP1, SRRM5, PNLDC1, BCAS3, B9D2, CCNQ, THEM6, TRDN, GGTA1, SCIN, ROBO2, GALR3, GTSF1, NLRC4, PPP2R5B, TSSK6, CNTFR,
CLASP2, TBX10, CYP2E1, EPHA5, CLVS1, ATP13A5, FMO3, FOXL2, ITGAL, SLC10A4, SMYD1, LCAT, LYN, NOD2, DRD2, PLEK2, EVI2A, CD22, LEF1, PDE6C, SNPH, TNFAIP6, CCDC122, MOBP, BTBD19,
TDRD10, FYB1, RRH, SULT1C2, CNTN5, PLCL1, OR2AJ1, FAM25A, DSC2, SLX1A, SLC5A2, HBA2, MTMR2, RPH3A, SCUBE2, NIBAN3, ITGBL1, PXDC1, B3GNT9, SLC23A1, DIAPH2, KIF19, CDH22, TYMP, SLC35F6,
C11orf16, ADAM12, C20orf204, DNAI1, DRD5, VWC2L, FAM186B, ITIH6, H2BC13, CACNA2D4, SLC26A7, LEKR1, CHAF1A, SCRT2, DUSP9, CHADL, CNTF, DGKQ, IL20RB, STKLD1, RAB6D, ARHGEF28, EFCAB3, PSORS1C1, GTF2H2,
GOLGA6C, DEUP1, ARHGAP40, GIP, SPDYE18, C6orf118, LY96, BATF2, LDB3, DNAH12, ADAM29, ZNF257, PLCD4, ZAR1L, POMC, TFDP1, CEBPZ
